Organism: Homo sapiens
Source: Enrichr library LINCS L1000 Chem Pert
Set type: genes differentially expressed after treatment with a drug or compound
Resource: https://clue.io/

Up-regulated or higher (123):
- UBR5 (ubiquitin protein ligase E3 component n-recognin 5)
- KRT5 (keratin 5)
- KAZALD1 (Kazal type serine peptidase inhibitor domain 1)
- G3BP2 (G3BP stress granule assembly factor 2)
- INVS (inversin)
- DPM2 (dolichyl-phosphate mannosyltransferase subunit 2, regulatory)
- RNF34 (ring finger protein 34)
- ATP6V0C (ATPase H+ transporting V0 subunit c)
- HNF4G (hepatocyte nuclear factor 4 gamma)
- CHRNG (cholinergic receptor nicotinic gamma subunit)
- CTSS (cathepsin S)
- CROCCP3 (CROCC pseudogene 3)
- AP2S1 (adaptor related protein complex 2 subunit sigma 1)
- TAF1A (TATA-box binding protein associated factor, RNA polymerase I subunit A)
- ADCYAP1 (adenylate cyclase activating polypeptide 1)
- ATP2B1 (ATPase plasma membrane Ca2+ transporting 1)
- HEMK1 (HemK methyltransferase 1, mitochondrial release factors N(5)-glutamine)
- EDRF1 (erythroid differentiation regulatory factor 1)
- ERBB3 (erb-b2 receptor tyrosine kinase 3)
- THRA (thyroid hormone receptor alpha)
- NPBWR2 (neuropeptides B and W receptor 2)
- ADSL (adenylosuccinate lyase)
- PKP3 (plakophilin 3)
- CAPRIN1 (cell cycle associated protein 1)
- CHD5 (chromodomain helicase DNA binding protein 5)
- SMC1A (structural maintenance of chromosomes 1A)
- GYS1 (glycogen synthase 1)
- PTK2B (protein tyrosine kinase 2 beta)
- ASGR1 (asialoglycoprotein receptor 1)
- EPS8 (EGFR pathway substrate 8, signaling adaptor)
- DTL (denticleless E3 ubiquitin protein ligase adapter)
- EMC7 (ER membrane protein complex subunit 7)
- HNRNPH3 (heterogeneous nuclear ribonucleoprotein H3)
- ST3GAL6 (ST3 beta-galactoside alpha-2,3-sialyltransferase 6)
- CEP76 (centrosomal protein 76)
- TRPM3 (transient receptor potential cation channel subfamily M member 3)
- CA14 (carbonic anhydrase 14)
- COPZ2 (coat protein complex I subunit zeta 2)
- CIB2 (calcium and integrin binding family member 2)
- ALDH6A1 (aldehyde dehydrogenase 6 family member A1)
- FXYD5 (FXYD domain containing ion transport regulator 5)
- ATXN1 (ataxin 1)
- CDKN2D (cyclin dependent kinase inhibitor 2D)
- CCR3 (C-C motif chemokine receptor 3)
- RSU1 (Ras suppressor protein 1)
- APOE (apolipoprotein E)
- CARMIL1 (capping protein regulator and myosin 1 linker 1)
- KIF1B (kinesin family member 1B)
- BORA (BORA aurora kinase A activator)
- ERVMER34-1 (endogenous retrovirus group MER34 member 1, envelope)
- JAK3 (Janus kinase 3)
- CMPK1 (cytidine/uridine monophosphate kinase 1)
- MAP1LC3B (microtubule associated protein 1 light chain 3 beta)
- CDH15 (cadherin 15)
- ADH5 (alcohol dehydrogenase 5 (class III), chi polypeptide)
- CACNG5 (calcium voltage-gated channel auxiliary subunit gamma 5)
- DDX18 (DEAD-box helicase 18)
- ASRGL1 (asparaginase and isoaspartyl peptidase 1)
- CRCP (CGRP receptor component)
- SYNGR3 (synaptogyrin 3)
- IL17RC (interleukin 17 receptor C)
- SQOR (sulfide quinone oxidoreductase)
- ITGB3 (integrin subunit beta 3)
- GSTA3 (glutathione S-transferase alpha 3)
- PMPCA (peptidase, mitochondrial processing subunit alpha)
- AK2 (adenylate kinase 2)
- HOMER2 (homer scaffold protein 2)
- IDUA (alpha-L-iduronidase)
- TRIM13 (tripartite motif containing 13)
- NR2F6 (nuclear receptor subfamily 2 group F member 6)
- C2CD5 (C2 calcium dependent domain containing 5)
- NPRL2 (NPR2 like, GATOR1 complex subunit)
- CDC27 (cell division cycle 27)
- AGO2 (argonaute RISC catalytic component 2)
- ERLIN1 (ER lipid raft associated 1)
- CACNG4 (calcium voltage-gated channel auxiliary subunit gamma 4)
- ALPG (alkaline phosphatase, germ cell)
- CACNB1 (calcium voltage-gated channel auxiliary subunit beta 1)
- UGGT1 (UDP-glucose glycoprotein glucosyltransferase 1)
- XBP1 (X-box binding protein 1)
- LAP3 (leucine aminopeptidase 3)
- CCL25 (C-C motif chemokine ligand 25)
- DLEC1 (DLEC1 cilia and flagella associated protein)
- GOLGB1 (golgin B1)
- TNK2 (tyrosine kinase non receptor 2)
- CNTNAP2 (contactin associated protein 2)
- ATF1 (activating transcription factor 1)
- COL1A1 (collagen type I alpha 1 chain)
- UBE2C (ubiquitin conjugating enzyme E2 C)
- KIF18B (kinesin family member 18B)
- VWA7 (von Willebrand factor A domain containing 7)
- HSPH1 (heat shock protein family H (Hsp110) member 1)
- CFH (complement factor H)
- CD33 (CD33 molecule)
- JPT2 (Jupiter microtubule associated homolog 2)
- MELK (maternal embryonic leucine zipper kinase)
- APOC4 (apolipoprotein C4)
- FAM149B1 (family with sequence similarity 149 member B1)
- SPAG4 (sperm associated antigen 4)
- CDHR1 (cadherin related family member 1)
- DENR (density regulated re-initiation and release factor)
- AQP1 (aquaporin 1 (Colton blood group))
- ASH1L (ASH1 like histone lysine methyltransferase)
- RAD50 (RAD50 double strand break repair protein)
- APEH (acylaminoacyl-peptide hydrolase)
- KIF5C (kinesin family member 5C)
- PNLIPRP2 (pancreatic lipase related protein 2 (gene/pseudogene))
- RARB (retinoic acid receptor beta)
- EDEM3 (ER degradation enhancing alpha-mannosidase like protein 3)
- MYL9 (myosin light chain 9)
- ITM2B (integral membrane protein 2B)
- CTTN (cortactin)
- COX16 (cytochrome c oxidase assembly factor COX16)
- BMP8A (bone morphogenetic protein 8a)
- CLDN7 (claudin 7)
- DIAPH1 (diaphanous related formin 1)
- GPC1 (glypican 1)
- NUSAP1 (nucleolar and spindle associated protein 1)
- PMP22 (peripheral myelin protein 22)
- PRAF2 (PRA1 domain family member 2)
- HTR5A (5-hydroxytryptamine receptor 5A)
- KDM4C (lysine demethylase 4C)
- CACNA1D (calcium voltage-gated channel subunit alpha1 D)

Down-regulated or lower (54):
- ABI2 (abl interactor 2)
- ACAA2 (acetyl-CoA acyltransferase 2)
- ADAM17 (ADAM metallopeptidase domain 17)
- ADAMTS8 (ADAM metallopeptidase with thrombospondin type 1 motif 8)
- AGER (advanced glycosylation end-product specific receptor)
- AP3S2 (adaptor related protein complex 3 subunit sigma 2)
- API5 (apoptosis inhibitor 5)
- ARFGAP1 (ARF GTPase activating protein 1)
- ATP2A3 (ATPase sarcoplasmic/endoplasmic reticulum Ca2+ transporting 3)
- CCNF (cyclin F)
- CD44 (CD44 molecule (IN blood group))
- CD82 (CD82 molecule)
- CDK1 (cyclin dependent kinase 1)
- CDK7 (cyclin dependent kinase 7)
- CEP290 (centrosomal protein 290)
- COPZ1 (coat protein complex I subunit zeta 1)
- CRISP3 (cysteine rich secretory protein 3)
- CRK (CRK proto-oncogene, adaptor protein)
- CSNK1A1 (casein kinase 1 alpha 1)
- CYP3A43 (cytochrome P450 family 3 subfamily A member 43)
- DGKA (diacylglycerol kinase alpha)
- DNAL4 (dynein axonemal light chain 4)
- DPP6 (dipeptidyl peptidase like 6)
- DPYSL4 (dihydropyrimidinase like 4)
- EIF4A1 (eukaryotic translation initiation factor 4A1)
- EML3 (EMAP like 3)
- ENOPH1 (enolase-phosphatase 1)
- EXTL3 (exostosin like glycosyltransferase 3)
- FKBP4 (FKBP prolyl isomerase 4)
- GART (phosphoribosylglycinamide formyltransferase, phosphoribosylglycinamide synthetase, phosphoribosylaminoimidazole synthetase)
- GFPT1 (glutamine--fructose-6-phosphate transaminase 1)
- HTR3A (5-hydroxytryptamine receptor 3A)
- IL21R (interleukin 21 receptor)
- IMPG1 (interphotoreceptor matrix proteoglycan 1)
- KCNF1 (potassium voltage-gated channel modifier subfamily F member 1)
- MMP1 (matrix metallopeptidase 1)
- MTERF3 (mitochondrial transcription termination factor 3)
- NOTCH1 (notch receptor 1)
- NPM1 (nucleophosmin 1)
- NRAS (NRAS proto-oncogene, GTPase)
- NRG1 (neuregulin 1)
- NRIP3 (nuclear receptor interacting protein 3)
- NUP214 (nucleoporin 214)
- POLD4 (DNA polymerase delta 4, accessory subunit)
- PPID (peptidylprolyl isomerase D)
- PTPN13 (protein tyrosine phosphatase non-receptor type 13)
- RPL39L (ribosomal protein L39 like)
- SMNDC1 (survival motor neuron domain containing 1)
- SPEN (spen family transcriptional repressor)
- ST8SIA2 (ST8 alpha-N-acetyl-neuraminide alpha-2,8-sialyltransferase 2)
- TGM1 (transglutaminase 1)
- TIMM9 (translocase of inner mitochondrial membrane 9)
- YIPF1 (Yip1 domain family member 1)
- ZNF10 (zinc finger protein 10)

Gene list: CPC006 U937 6H-px12-30.0
